Silenced gene: CHCHD7
Species: Homo sapiens
Database: CM4AI KOLF21J CRISPRi Gene Perturbation Atlas, Harmonizome

Up-regulated genes (235):
AADACL3, ACTR8, ADAT3, ADORA3, AMBP, AMFR, ANGPTL5, ANKRD53, ANXA1, APBB1IP, ARHGDIG, ASB4, ATP13A4, ATP5ME, BCCIP, BTG4, C11orf86, C13orf46, C19orf18, C1orf87, C9orf43, CATSPERZ, CBX7, CCDC17, CCDC70,
CCL18, CD19, CD28, CD300LF, CELA3B, CEP55, CETP, CFAP206, CFAP36, CHIT1, CHRNB3, CLDN16, CLDN5, COXFA4L2, CREBZF, CRHBP, CRX, CSDC2, CYP2C9, DACT2, DDT, DHODH, DHRS9, DIPK1C, DNAJB4,
DUSP26, EDN2, EGR3, EOMES, EPHB3, EVA1B, EXTL1, EZHIP, FAM120C, FAM209B, FAM228A, FAM240C, FAM81B, FAM90A26, FBXO42, FGL2, FOXA1, FOXE3, FOXI2, GABRE, GALR3, GAREM2, GARIN6, GJA3, GJD2,
GPNMB, GPR68, GPR78, GREM1, GSTT2B, GYS2, H3C14, HAGH, HAPSTR2, HBS1L, HCRTR2, HEATR9, HEPN1, HGF, HHEX, HLA-DPA1, HMGN3, HPR, HS3ST6, HSD3B2, HSPB2, HTR2C, HTR6, IGFL3, IGIP,
IL17D, IL2RA, ITGA10, ITGB3, JOSD2, KCNE4, KLHL41, LAMB3, LGR6, LOC114841035, LOC730098, LRG1, LRRC25, LRRC46, LRRC73, LRRFIP2, LY6K, LY96, LYLDT1, LYZL4, MAK, MED22, MEP1A, MMP12, MMP20,
MRGBP, MRPL51, MUC6, MYH7B, NBPF11, NDP, NKX3-1, NLRP13, NPM1, NSMCE3, NUTM2F, NXPE1, OOSP1, OR2AJ1, OR56A4, OR56B1, OR7A17, OSR2, OVOL3, PANO1, PARP8, PCDHB10, PCID2, PDC, PDCD1LG2,
PDE5A, PDE6H, PENK, PEX3, PHOSPHO1, PKIA, PLAAT2, PLCZ1, PLEKHG4, PNLDC1, PPDPF, PPP1R14D, PPP1R27, PROP1, PTPN22, PVALEF, RASL11A, RBP4, RFTN1, RGS13, RNASE11, RNF41, RPL7, RPS4X, RRP9,
RS1, S100A5, SCML4, SEC22C, SEPTIN5, SERTM2, SFN, SFRP4, SIGLEC15, SKOR1, SLC10A2, SLC25A35, SLC36A3, SLC6A7, SLC7A9, SLFN12L, SMIM43, SNF8, SNPH, SNRPD3, SOX21, SP5, SPAM1, SPINK4, SPRR2E,
SRSF12, ST6GALNAC2, STMP1, STYXL2, SYNGR4, TCERG1L, TDRD9, TECRL, TENT5D, TESK1, TEX46, TEX53, TGM2, TGM6, THAP12, TMEM191B, TMEM207, TNFAIP3, TNFRSF19, TNFRSF6B, TRIM72, TSPAN9, TTC9B, TTR, UBE2U,
VAX2, VCX3B, VHL, WFDC13, WFDC6, XCL1, ZIM2, ZNF491, ZNF654, ZPLD1
